Organism: Homo sapiens
Source: Harmonizome dataset Carcinogenome Chemical Perturbation Carcinogenicity Signatures
Set type: small molecule perturbation
Association: gene-small molecule perturbation associations by differential expression of gene following small molecule perturbation
Measurement: gene expression by L1000 assay

Increased expression (22):
- HLA-DRA (major histocompatibility complex, class II, DR alpha)
- TXNL4B (thioredoxin like 4B)
- DDX50 (DExD-box helicase 50)
- MAPKAPK5 (MAPK activated protein kinase 5)
- ZKSCAN4 (zinc finger with KRAB and SCAN domains 4)
- HOXA11 (homeobox A11)
- MICU1 (mitochondrial calcium uptake 1)
- PRR15L (proline rich 15 like)
- HLA-DRB1 (major histocompatibility complex, class II, DR beta 1)
- EFNA4 (ephrin A4)
- ZNF184 (zinc finger protein 184)
- PID1 (phosphotyrosine interaction domain containing 1)
- ELAC2 (elaC ribonuclease Z 2)
- GTF2H4 (general transcription factor IIH subunit 4)
- TTC33 (tetratricopeptide repeat domain 33)
- DCTPP1 (dCTP pyrophosphatase 1)
- GAR1 (GAR1 ribonucleoprotein)
- ZNF32 (zinc finger protein 32)
- SNX15 (sorting nexin 15)
- SMIM40 (small integral membrane protein 40)
- OXR1 (oxidation resistance 1)
- SBDS (SBDS ribosome maturation factor)

Decreased expression (10):
MELK, ANXA3, HERC1, VAT1, TCTA, FSTL1, VCP, PSIP1, PCNA, MAP4

Gene set: CRCGN015_MCF10A_48H:N02
propyleneimine 34.93 um perturbation at 48 h in MCF10A (Carcinogenome)
